Gene list: Arbutin_NCI-H2347
Species: Homo sapiens
Database: Harmonizome dataset Tahoe Therapeutics Tahoe 100M Perturbation Atlas
Description: Arbutin perturbation in NCI-H2347 cell line (Tahoe Therapeutics)
Set type: drug perturbation
Association: gene-drug perturbation associations by differential expression of gene following drug perturbation
Measurement: gene expression by RNA-seq

Increased expression (100):
- FN1 (fibronectin 1)
- LDHA (lactate dehydrogenase A)
- MYH9 (myosin heavy chain 9)
- NDRG1 (N-myc downstream regulated 1)
- APLP2 (amyloid beta precursor like protein 2)
- PLEC (plectin)
- HSP90AB1 (heat shock protein 90 alpha family class B member 1)
- RPL3 (ribosomal protein L3)
- VEGFA (vascular endothelial growth factor A)
- KRT18 (keratin 18)
- HNRNPA1 (heterogeneous nuclear ribonucleoprotein A1)
- HSP90AA1 (heat shock protein 90 alpha family class A member 1)
- LAMB3 (laminin subunit beta 3)
- ASPH (aspartate beta-hydroxylase)
- EEF2 (eukaryotic translation elongation factor 2)
- MSN (moesin)
- CANX (calnexin)
- CALR (calreticulin)
- HNRNPA2B1 (heterogeneous nuclear ribonucleoprotein A2/B1)
- POTEF (POTE ankyrin domain family member F)
- PLAU (plasminogen activator, urokinase)
- GRB10 (growth factor receptor bound protein 10)
- FLNA (filamin A)
- HDGF (heparin binding growth factor)
- DSPP (dentin sialophosphoprotein)
- HSPA8 (heat shock protein family A (Hsp70) member 8)
- TPM3 (tropomyosin 3)
- ENO1 (enolase 1)
- ADAR (adenosine deaminase RNA specific)
- HNRNPDL (heterogeneous nuclear ribonucleoprotein D like)
- PPP1R15A (protein phosphatase 1 regulatory subunit 15A)
- FLNB (filamin B)
- PCBP2 (poly(rC) binding protein 2)
- UBC (ubiquitin C)
- HNRNPU (heterogeneous nuclear ribonucleoprotein U)
- FXR1 (FMR1 autosomal homolog 1)
- RPS4X (ribosomal protein S4 X-linked)
- SET (SET nuclear proto-oncogene)
- MCL1 (MCL1 apoptosis regulator, BCL2 family member)
- ERRFI1 (ERBB receptor feedback inhibitor 1)
- KRT7 (keratin 7)
- LAMC2 (laminin subunit gamma 2)
- TMSB4X (thymosin beta 4 X-linked)
- RPL11 (ribosomal protein L11)
- RPL13A (ribosomal protein L13a)
- TOP2A (DNA topoisomerase II alpha)
- GPRC5A (G protein-coupled receptor class C group 5 member A)
- MKI67 (marker of proliferation Ki-67)
- EEF1G (eukaryotic translation elongation factor 1 gamma)
- MAP4K4 (mitogen-activated protein kinase kinase kinase kinase 4)
- APP (amyloid beta precursor protein)
- HNRNPD (heterogeneous nuclear ribonucleoprotein D)
- RPL18A (ribosomal protein L18a)
- DHX15 (DEAH-box helicase 15)
- TNIP1 (TNFAIP3 interacting protein 1)
- PKM (pyruvate kinase M1/2)
- CSDE1 (cold shock domain containing E1)
- SUPT5H (SPT5 homolog, DSIF elongation factor subunit)
- YTHDC1 (YTH N6-methyladenosine RNA binding protein C1)
- HNRNPH1 (heterogeneous nuclear ribonucleoprotein H1)
- NPM1 (nucleophosmin 1)
- RPL4 (ribosomal protein L4)
- DNAJC5 (DnaJ heat shock protein family (Hsp40) member C5)
- FNDC3B (fibronectin type III domain containing 3B)
- RBPJ (recombination signal binding protein for immunoglobulin kappa J region)
- SLC2A1 (solute carrier family 2 member 1)
- NAV2 (neuron navigator 2)
- IFI27 (interferon alpha inducible protein 27)
- CENPF (centromere protein F)
- NPTN (neuroplastin)
- ADAM9 (ADAM metallopeptidase domain 9)
- TOP1 (DNA topoisomerase I)
- ERO1A (endoplasmic reticulum oxidoreductase 1 alpha)
- AHNAK (AHNAK nucleoprotein)
- EIF4G2 (eukaryotic translation initiation factor 4 gamma 2)
- MYL6 (myosin light chain 6)
- HNRNPA3 (heterogeneous nuclear ribonucleoprotein A3)
- ARRDC3 (arrestin domain containing 3)
- MAL2 (mal, T cell differentiation protein 2)
- CTNNB1 (catenin beta 1)
- UBA6 (ubiquitin like modifier activating enzyme 6)
- HSPA1B (heat shock protein family A (Hsp70) member 1B)
- PABPC1 (poly(A) binding protein cytoplasmic 1)
- COL6A1 (collagen type VI alpha 1 chain)
- ANXA11 (annexin A11)
- RPL37 (ribosomal protein L37)
- NFKBIA (NFKB inhibitor alpha)
- PRRC2C (proline rich coiled-coil 2C)
- EEF1A1 (eukaryotic translation elongation factor 1 alpha 1)
- SRRM2 (serine/arginine repetitive matrix 2)
- MYL12A (myosin light chain 12A)
- HSP90B1 (heat shock protein 90 beta family member 1)
- TSC22D2 (TSC22 domain family member 2)
- SPTBN1 (spectrin beta, non-erythrocytic 1)
- DDIT4 (DNA damage inducible transcript 4)
- EZR (ezrin)
- HNRNPM (heterogeneous nuclear ribonucleoprotein M)
- QSOX1 (quiescin sulfhydryl oxidase 1)
- HLA-A (major histocompatibility complex, class I, A)
- TRIO (trio Rho guanine nucleotide exchange factor)

Decreased expression (100):
- GAPDH (glyceraldehyde-3-phosphate dehydrogenase)
- HSPA5 (heat shock protein family A (Hsp70) member 5)
- ACTG1 (actin gamma 1)
- CD55 (CD55 molecule (Cromer blood group))
- EFNA5 (ephrin A5)
- ALCAM (activated leukocyte cell adhesion molecule)
- EXT1 (exostosin glycosyltransferase 1)
- ITGA2 (integrin subunit alpha 2)
- TPT1 (tumor protein, translationally-controlled 1)
- ARID4B (AT-rich interaction domain 4B)
- S100A10 (S100 calcium binding protein A10)
- SMURF1 (SMAD specific E3 ubiquitin protein ligase 1)
- NPEPPS (aminopeptidase puromycin sensitive)
- ABL2 (ABL proto-oncogene 2, non-receptor tyrosine kinase)
- RPL34 (ribosomal protein L34)
- MYO1E (myosin IE)
- KMT2E (lysine methyltransferase 2E (inactive))
- FTL (ferritin light chain)
- KDM2A (lysine demethylase 2A)
- ARIH1 (ariadne RBR E3 ubiquitin protein ligase 1)
- NF1 (neurofibromin 1)
- FBXL2 (F-box and leucine rich repeat protein 2)
- NIPBL (NIPBL cohesin loading factor)
- ZSWIM6 (zinc finger SWIM-type containing 6)
- TMEM263 (transmembrane protein 263)
- AP3B1 (adaptor related protein complex 3 subunit beta 1)
- COXFA4L3 (cytochrome c oxidase associated subunit FA4L3)
- RPS23 (ribosomal protein S23)
- ARHGAP5 (Rho GTPase activating protein 5)
- ARL6IP1 (ARL6 interacting reticulophagy regulator 1)
- RACK1 (receptor for activated C kinase 1)
- ARF1 (ARF GTPase 1)
- RPL35A (ribosomal protein L35a)
- LMO7 (LIM domain 7)
- TMEM165 (transmembrane protein 165)
- INPP4B (inositol polyphosphate-4-phosphatase type II B)
- SENP6 (SUMO specific peptidase 6)
- BHLHE40 (basic helix-loop-helix family member e40)
- CDK13 (cyclin dependent kinase 13)
- KLHL24 (kelch like family member 24)
- FBXO11 (F-box protein 11)
- FBXL20 (F-box and leucine rich repeat protein 20)
- RPL36A (ribosomal protein L36a)
- RASAL2 (RAS protein activator like 2)
- SOX4 (SRY-box transcription factor 4)
- CEP350 (centrosomal protein 350)
- NUMB (NUMB endocytic adaptor protein)
- RPLP2 (ribosomal protein lateral stalk subunit P2)
- VGLL3 (vestigial like family member 3)
- SEC22A (SEC22 homolog A, vesicle trafficking protein)
- ARF4 (ARF GTPase 4)
- RPS16 (ribosomal protein S16)
- GPBP1 (GC-rich promoter binding protein 1)
- RPS24 (ribosomal protein S24)
- MBNL1 (muscleblind like splicing regulator 1)
- PLSCR1 (phospholipid scramblase 1)
- RPS29 (ribosomal protein S29)
- WSB1 (WD repeat and SOCS box containing 1)
- DLG1 (discs large MAGUK scaffold protein 1)
- LIMCH1 (LIM and calponin homology domains 1)
- ATP1B1 (ATPase Na+/K+ transporting subunit beta 1)
- ANKHD1 (ankyrin repeat and KH domain containing 1)
- PPDPF (pancreatic progenitor cell differentiation and proliferation factor)
- VDAC1 (voltage dependent anion channel 1)
- OSMR (oncostatin M receptor)
- SLC25A36 (solute carrier family 25 member 36)
- PIK3CA (phosphatidylinositol-4,5-bisphosphate 3-kinase catalytic subunit alpha)
- SEC31A (SEC31 homolog A, COPII component)
- TXNIP (thioredoxin interacting protein)
- UBE2B (ubiquitin conjugating enzyme E2 B)
- MCU (mitochondrial calcium uniporter)
- ASH1L (ASH1 like histone lysine methyltransferase)
- RAB1A (RAB1A, member RAS oncogene family)
- EGFR (epidermal growth factor receptor)
- LRCH3 (leucine rich repeats and calponin homology domain containing 3)
- CCNI (cyclin I)
- COPB2 (coat protein complex I subunit beta 2)
- TANC2 (tetratricopeptide repeat, ankyrin repeat and coiled-coil containing 2)
- RPS8 (ribosomal protein S8)
- BLZF1 (basic leucine zipper nuclear factor 1)
- SH3KBP1 (SH3 domain containing kinase binding protein 1)
- BDP1 (BDP1 general transcription factor IIIB subunit)
- RPS6 (ribosomal protein S6)
- CSNK1A1 (casein kinase 1 alpha 1)
- UBE2H (ubiquitin conjugating enzyme E2 H)
- RPL31 (ribosomal protein L31)
- UBAP1 (ubiquitin associated protein 1)
- MTDH (metadherin)
- FNIP1 (folliculin interacting protein 1)
- ETV6 (ETS variant transcription factor 6)
- HERC4 (HECT and RLD domain containing E3 ubiquitin protein ligase 4)
- RTN3 (reticulon 3)
- JMJD1C (jumonji domain containing 1C)
- RAB5A (RAB5A, member RAS oncogene family)
- GPATCH8 (G-patch domain containing 8)
- MON2 (MON2 regulator of endosome-to-Golgi trafficking)
- OCLN (occludin)
- KMT2C (lysine methyltransferase 2C)
- NEMF (nuclear export mediator factor)
- IFI16 (interferon gamma inducible protein 16)
